Prestwick-1082-3530
Homo sapiens, Harmonizome dataset CMAP Signatures of Differentially Expressed Genes for Small Molecules

Set type: small molecule perturbation
Association: gene-small molecule associations by differential expression of gene following small molecule perturbation
Measurement: gene expression by microarray

Increased expression (100):
PLCB1, SDC3, PAX2, ICOSLG, SLC1A7, H4C5, RNFT1, SOWAHC, ZNF783, APOM, MUC3B, NFX1, MAN1C1, CAVIN1, EMP1, RNF19B, CASP1, CDC42BPA, OR2H2, PSCA, KLHL23, ARTN, SLC7A1, KIF24, RGS2,
DDIT3, GLRA3, GUSBP3, MARS1, MEF2C, DNMT3A, ING4, SYBU, ITIH5, FBXO11, PPARD, TRIM14, PIGO, ANP32A-IT1, ADAM22, RPL35A, KRAS, ZNF136, HMOX1, BHLHE41, UNC5B, CACNA2D2, NT5E, ADD2, C3,
MRAS, OAS3, INHBE, FHL1, PDE3B, HLA-DOA, NDST1, NOX5, SLC7A11, MAFF, ZNF551, NF2, GLP1R, ARPIN, EXT1, TMPRSS15, RAB3IL1, LOC729164, MPP3, CCN1, SCN1B, TMCC2, ARFGEF2, MLLT10, CREBZF,
TREX1, ITGA6, SPDEF, PARP11, RAB6B, GSK3A, YTHDC2, APBB2, ZNF609, IL5RA, H4C1, RIMS2, TMEM209, GPLD1, DHRS2, GPD2, SMAD1, HCFC1, FGD1, BTN2A2, ZBTB7A, ANKRD7, VNN2, XRCC4, ARHGEF2

Decreased expression (100):
- SP1 (Sp1 transcription factor)
- CACNG1 (calcium voltage-gated channel auxiliary subunit gamma 1)
- MMP2 (matrix metallopeptidase 2)
- APOLD1 (apolipoprotein L domain containing 1)
- MCOLN1 (mucolipin TRP cation channel 1)
- KDM8 (lysine demethylase 8 (putative))
- SPACA9 (sperm acrosome associated 9)
- STXBP2 (syntaxin binding protein 2)
- TMEM120B (transmembrane protein 120B)
- ZNF34 (zinc finger protein 34)
- ZBTB6 (zinc finger and BTB domain containing 6)
- NCALD (neurocalcin delta)
- EMID1 (EMI domain containing 1)
- MFAP2 (microfibril associated protein 2)
- CAPN15 (calpain 15)
- VLDLR (very low density lipoprotein receptor)
- EXD3 (exonuclease 3'-5' domain containing 3)
- NDE1 (nudE neurodevelopment protein 1)
- TTC33 (tetratricopeptide repeat domain 33)
- ADAP2 (ArfGAP with dual PH domains 2)
- SEMA6D (semaphorin 6D)
- MAP4K2 (mitogen-activated protein kinase kinase kinase kinase 2)
- DGCR11 (DiGeorge syndrome critical region gene 11)
- PGPEP1 (pyroglutamyl-peptidase I)
- LZTS3 (leucine zipper tumor suppressor family member 3)
- CYP2R1 (cytochrome P450 family 2 subfamily R member 1)
- RUSC2 (RUN and SH3 domain containing 2)
- TCP10L3 (t-complex 10 like 3 (pseudogene))
- CRY2 (cryptochrome circadian regulator 2)
- MAGEA3 (MAGE family member A3)
- ANKRD2 (ankyrin repeat domain 2)
- DAGLA (diacylglycerol lipase alpha)
- H2BC4 (H2B clustered histone 4)
- PDK1 (pyruvate dehydrogenase kinase 1)
- CXCR2 (C-X-C motif chemokine receptor 2)
- HPN (hepsin)
- CIDEB (cell death inducing DFFA like effector b)
- PRRG4 (proline rich and Gla domain 4)
- ATP6V0A4 (ATPase H+ transporting V0 subunit a4)
- RASL11B (RAS like family 11 member B)
- PDE8B (phosphodiesterase 8B)
- HOXC5 (homeobox C5)
- KCTD7 (potassium channel tetramerization domain containing 7)
- TCTN2 (tectonic family member 2)
- NECTIN3 (nectin cell adhesion molecule 3)
- ATP8B2 (ATPase phospholipid transporting 8B2)
- DNAJC28 (DnaJ heat shock protein family (Hsp40) member C28)
- NHEJ1 (non-homologous end joining factor 1)
- PTPN9 (protein tyrosine phosphatase non-receptor type 9)
- APOBEC2 (apolipoprotein B mRNA editing enzyme catalytic subunit 2)
- NPFFR1 (neuropeptide FF receptor 1)
- FABP6 (fatty acid binding protein 6)
- MICAL3 (microtubule associated monooxygenase, calponin and LIM domain containing 3)
- PRODH (proline dehydrogenase 1)
- GNG7 (G protein subunit gamma 7)
- ABI3BP (ABI family member 3 binding protein)
- FLJ11710
- CLSPN (claspin)
- CBX8 (chromobox 8)
- TMEM45A (transmembrane protein 45A)
- H2BC11 (H2B clustered histone 11)
- LRRC20 (leucine rich repeat containing 20)
- CLCA1 (chloride channel accessory 1)
- AMT (aminomethyltransferase)
- NPIPB15 (nuclear pore complex interacting protein family member B15)
- RNF126P1 (ring finger protein 126 pseudogene 1)
- ZBTB25 (zinc finger and BTB domain containing 25)
- DNAJB2 (DnaJ heat shock protein family (Hsp40) member B2)
- POLL (DNA polymerase lambda)
- LOC202181
- SLC44A1 (solute carrier family 44 member 1)
- POM121 (POM121 transmembrane nucleoporin)
- ZNF282 (zinc finger protein 282)
- STX1A (syntaxin 1A)
- BANK1 (B cell scaffold protein with ankyrin repeats 1)
- NKX3-2 (NK3 homeobox 2)
- ACSBG2 (acyl-CoA synthetase bubblegum family member 2)
- PIP4K2B (phosphatidylinositol-5-phosphate 4-kinase type 2 beta)
- ARHGDIB (Rho GDP dissociation inhibitor beta)
- CPTP (ceramide-1-phosphate transfer protein)
- SULT4A1 (sulfotransferase family 4A member 1)
- MT1H (metallothionein 1H)
- LMNB2 (lamin B2)
- NNAT (neuronatin)
- ROBO3 (roundabout guidance receptor 3)
- CHST8 (carbohydrate sulfotransferase 8)
- GNA14 (G protein subunit alpha 14)
- PRR14L (proline rich 14 like)
- FBRS (fibrosin)
- LAX1 (lymphocyte transmembrane adaptor 1)
- ZNF654 (zinc finger protein 654)
- WDR4 (WDR4 tRNA N7-guanosine methyltransferase non-catalytic subunit)
- ASPHD1 (aspartate beta-hydroxylase domain containing 1)
- FGF23 (fibroblast growth factor 23)
- COX6A2 (cytochrome c oxidase subunit 6A2)
- XK (X-linked Kx blood group antigen, Kell and VPS13A binding protein)
- USP20 (ubiquitin specific peptidase 20)
- SMA4
- TUT1 (terminal uridylyl transferase 1, U6 snRNA-specific)
- OLFML2A (olfactomedin like 2A)
